Set: trichostatin A-981
Species: Homo sapiens
Database: Harmonizome dataset CMAP Signatures of Differentially Expressed Genes for Small Molecules
Set type: small molecule perturbation
Association: gene-small molecule associations by differential expression of gene following small molecule perturbation
Measurement: gene expression by microarray

Increased expression (100):
ACSBG1, ADM, AHNAK2, ALDOC, ARMCX2, ATF3, BAIAP2, CCDC28A, CDKN2D, CORO1A, CRISPLD2, CSRP2, CXADR, CYLD, CYP1A1, CYP46A1, CYP4F2, DHRS2, DLX2, DNAJB4, DNAJC12, DPYSL4, DYRK3, EFNB3, ELOVL4,
EPOR, FKBP1B, FLRT3, FOS, FYN, GEM, GFPT2, GLRX, GLS, GRK5, GTF2B, HEY1, HSD17B11, HSPA2, IRF7, KIAA0513, KIF5C, LIMA1, LMCD1, LYST, MAP1B, MAPRE2, MARK4, MCOLN1, MITF,
MLF1, NEAT1, NEDD9, NEU1, NPC1, NPL, OASL, PADI3, PAIP2B, PARP16, PCDH9, PDE4DIP, PIK3CD, PKIA, PLLP, PRPH, RGL1, RGS2, RIPK4, RND1, RNFT2, RPL3L, RPS6KA5, RTN2, RUNDC3B,
SELENOP, SERPINB9, SERPINI1, SH3BGR, SH3GL3, SIRT4, SLC17A7, SLC22A4, SNAI2, ST3GAL5, STON1, SYT11, TIMP3, TUBA4A, TUFT1, TXNIP, ULBP2, VIPR1, WDR19, WDR47, WIPI1, ZCCHC24, ZDHHC11, ZNF10, ZNF204P

Decreased expression (100):
- GTF2IRD1 (GTF2I repeat domain containing 1)
- METTL4 (methyltransferase 4, N6-adenosine)
- SEMA4C (semaphorin 4C)
- FOXC1 (forkhead box C1)
- LRP8 (LDL receptor related protein 8)
- PTPN9 (protein tyrosine phosphatase non-receptor type 9)
- UBXN8 (UBX domain protein 8)
- MCM9 (minichromosome maintenance 9 homologous recombination repair factor)
- NUAK1 (NUAK family kinase 1)
- ZFHX3 (zinc finger homeobox 3)
- NSD1 (nuclear receptor binding SET domain protein 1)
- SETD1B (SET domain containing 1B, histone lysine methyltransferase)
- AP5S1 (adaptor related protein complex 5 subunit sigma 1)
- TRPS1 (transcriptional repressor GATA binding 1)
- ZC3H4 (zinc finger CCCH-type containing 4)
- STC2 (stanniocalcin 2)
- INHBB (inhibin subunit beta B)
- TRAF5 (TNF receptor associated factor 5)
- FOXD1 (forkhead box D1)
- YAP1 (Yes1 associated transcriptional regulator)
- STRN4 (striatin 4)
- DRC8 (dynein regulatory complex subunit 8)
- BANP (BTG3 associated nuclear protein)
- GABPB1 (GA binding protein transcription factor subunit beta 1)
- CTDSP1 (CTD small phosphatase 1)
- GATA3 (GATA binding protein 3)
- COIL (coilin)
- AMIGO2 (adhesion molecule with Ig like domain 2)
- TENT4A (terminal nucleotidyltransferase 4A)
- LUC7L2 (LUC7 like 2, pre-mRNA splicing factor)
- EFNA1 (ephrin A1)
- NPY1R (neuropeptide Y receptor Y1)
- MSL1 (MSL complex subunit 1)
- NRIP1 (nuclear receptor interacting protein 1)
- CUL1 (cullin 1)
- MSL2 (MSL complex subunit 2)
- SIAH1 (siah E3 ubiquitin protein ligase 1)
- ARHGEF5 (Rho guanine nucleotide exchange factor 5)
- KEAP1 (kelch like ECH associated protein 1)
- CYREN (cell cycle regulator of NHEJ)
- SUV39H1 (SUV39H1 histone lysine methyltransferase)
- MMACHC (metabolism of cobalamin associated C)
- MANSC1 (MANSC domain containing 1)
- CBFA2T3 (CBFA2/RUNX1 partner transcriptional co-repressor 3)
- KBTBD4 (kelch repeat and BTB domain containing 4)
- ADNP (activity dependent neuroprotector homeobox)
- ZNF692 (zinc finger protein 692)
- SMAD7 (SMAD family member 7)
- CDKN1B (cyclin dependent kinase inhibitor 1B)
- CCND1 (cyclin D1)
- TSKU (tsukushi, small leucine rich proteoglycan)
- ZCCHC8 (zinc finger CCHC-type containing 8)
- AMOTL2 (angiomotin like 2)
- PRR15L (proline rich 15 like)
- ZBTB38 (zinc finger and BTB domain containing 38)
- TNFRSF1A (TNF receptor superfamily member 1A)
- BCAR3 (BCAR3 adaptor protein, NSP family member)
- LRFN4 (leucine rich repeat and fibronectin type III domain containing 4)
- RBM23 (RNA binding motif protein 23)
- SRSF4 (serine and arginine rich splicing factor 4)
- BATF (basic leucine zipper ATF-like transcription factor)
- LMNB1 (lamin B1)
- CDC50B (cell division cycle 50 P4-ATPase accessory subunit B)
- PEX12 (peroxisomal biogenesis factor 12)
- SREK1 (splicing regulatory glutamic acid and lysine rich protein 1)
- FAM30A (family with sequence similarity 30 member A)
- CXCL12 (C-X-C motif chemokine ligand 12)
- IRS1 (insulin receptor substrate 1)
- PPRC1 (PPARG related coactivator 1)
- ACKR3 (atypical chemokine receptor 3)
- KMT5B (lysine methyltransferase 5B)
- TRIM8 (tripartite motif containing 8)
- RASGRP1 (RAS guanyl releasing protein 1)
- ZNF787 (zinc finger protein 787)
- ZHX2 (zinc fingers and homeoboxes 2)
- BPTF (bromodomain PHD finger transcription factor)
- DKK1 (dickkopf Wnt signaling pathway inhibitor 1)
- TRIB3 (tribbles pseudokinase 3)
- SLC6A14 (solute carrier family 6 member 14)
- ZIC1 (Zic family zinc finger 1)
- XBP1 (X-box binding protein 1)
- TLCD3A (TLC domain containing 3A)
- MYC (MYC proto-oncogene, bHLH transcription factor)
- TRIB1 (tribbles pseudokinase 1)
- EGR3 (early growth response 3)
- CASD1 (CAS1 domain sialic acid O acetyltransferase 1)
- POGK (pogo transposable element derived with KRAB domain)
- BRINP3 (BMP/retinoic acid inducible neural specific 3)
- KCNK1 (potassium two pore domain channel subfamily K member 1)
- YJU2 (YJU2 splicing factor homolog)
- CHST15 (carbohydrate sulfotransferase 15)
- MEPCE (methylphosphate capping enzyme)
- MYD88 (MYD88 innate immune signal transduction adaptor)
- IRX5 (iroquois homeobox 5)
- FOXA1 (forkhead box A1)
- TOE1 (target of EGR1, exonuclease)
- CTCF (CCCTC-binding factor)
- FAM193A (family with sequence similarity 193 member A)
- SFMBT1 (Scm like with four mbt domains 1)
- DENND2D (DENN domain containing 2D)
